Gene list: CRCGN012_HEPG2_24H:H17
Species: Homo sapiens
Database: Harmonizome dataset Carcinogenome Chemical Perturbation Carcinogenicity Signatures
Description: scopolamine hydrobromide tri-hydrate 2.5 um perturbation at 24 h in HEPG2 (Carcinogenome)
Set type: small molecule perturbation
Association: gene-small molecule perturbation associations by differential expression of gene following small molecule perturbation
Measurement: gene expression by L1000 assay

Increased expression (36):
- NR1H2 (nuclear receptor subfamily 1 group H member 2)
- PNKP (polynucleotide kinase 3'-phosphatase)
- DYNLT3 (dynein light chain Tctex-type 3)
- C2CD2 (C2 calcium dependent domain containing 2)
- HERC6 (HECT and RLD domain containing E3 ubiquitin protein ligase family member 6)
- NUDT9 (nudix hydrolase 9)
- UBQLN2 (ubiquilin 2)
- SYNE2 (spectrin repeat containing nuclear envelope protein 2)
- CBR3 (carbonyl reductase 3)
- PEX11A (peroxisomal biogenesis factor 11 alpha)
- MYLK (myosin light chain kinase)
- IKBKE (inhibitor of nuclear factor kappa B kinase subunit epsilon)
- CCNF (cyclin F)
- ABCC5 (ATP binding cassette subfamily C member 5)
- CIAO3 (cytosolic iron-sulfur assembly component 3)
- TAC4 (tachykinin precursor 4)
- ABHD6 (abhydrolase domain containing 6, acylglycerol lipase)
- CLPX (caseinolytic mitochondrial matrix peptidase chaperone subunit X)
- PPARG (peroxisome proliferator activated receptor gamma)
- R3HDM2 (R3H domain containing 2)
- DNMBP (dynamin binding protein)
- KIF14 (kinesin family member 14)
- TIAM1 (TIAM Rac1 associated GEF 1)
- RPA3 (replication protein A3)
- ANO1 (anoctamin 1)
- TXNL4B (thioredoxin like 4B)
- EXO1 (exonuclease 1)
- TMEM164 (transmembrane protein 164)
- WDTC1 (WD and tetratricopeptide repeats 1)
- GPER1 (G protein-coupled estrogen receptor 1)
- ITPR1 (inositol 1,4,5-trisphosphate receptor type 1)
- TBC1D17 (TBC1 domain family member 17)
- LOC122526780 (uncharacterized LOC122526780)
- RAD51C (RAD51 paralog C)
- SPC25 (SPC25 component of NDC80 kinetochore complex)
- MX1 (MX dynamin like GTPase 1)

Decreased expression (26):
PCNA, DHRS7, FABP5, CDC20, CNDP2, IARS2, GNAS, C2CD5, PCCB, DNAJA3, SLC7A5, CPSF4, HMGCS1, VDAC1, ERBB2, IFRD2, CPNE3, TLCD3A, GNG10, ESF1, PCDHB13, CASP8AP2, WDR46, MAP4K4, RRP9,
RNF130
